Min6 Following Kd Paupar GSE132072 1
Mus musculus, Enrichr library RNAseq Automatic GEO Signatures Mouse

Study: GSE132072
Set type: genes differentially expressed between conditions of a GEO RNA-seq study

Up-regulated or higher (250):
Abat, Abcg1, Acvr1c, Acvr2a, Adam8, Aff3, Akirin1, Ankzf1, Aoc2, Ap5z1, Arglu1, Arhgap45, Arhgef26, Arhgef6, Asb13, Atf7, Atp4a, Atp8a1, Atxn7l2, B3gat1, B4galt2, Bicd1, Bicra, Bnip2, Cacnb2,
Calhm3, Caprin2, Carmil1, Casp2, Ccnl1, Cd68, Cdh1, Cdhr2, Cdon, Cep135, Cfap53, Cfl2, Cgn, Champ1, Chst15, Cldn1, Cldn15, Clk1, Clk4, Cntnap1, Col11a2, Col7a1, Crot, Cry2, Csf1,
Ctdsp2, Dagla, Dapk1, Dio1, Dnah14, Dnmt3b, Dock4, Dpp4, Dusp15, Edaradd, Ell2, Eml5, Enpp3, Enpp4, Entpd8, Ephx3, Fam168b, Fam76b, Fermt3, Fig4, Flrt1, Flvcr2, Fmo2, Fmr1, Fnbp4,
Foxo1, Fras1, Galnt14, Gigyf1, Glrx, Glt1d1, Gm10171, Gm10392, Gm12080, Gm14391, Gm2237, Gm28539, Gm28661, Gm3055, Gm3252, Gm3468, Gm3488, Gm3512, Gm3739, Gm7972, Gm9892, Gmeb1, Gpr155, Greb1l, Grip2,
Guf1, H2-Q10, H2bc23, Homer2, Hsf2, Hsf5, Hsph1, Igsf21, Impg2, Ipcef1, Ipo11, Irf2, Ist1, Jade3, Kazn, Kcnc1, Kcnc3, Kcnc4, Kcnh7, Kdm5b, Kif16b, Klf3, Krabd3, Lacc1, Lbr,
Ldlr, Lhfpl2, Lin28b, Loxl2, Luc7l2, Luzp1, Lzts1, Maco1, Macrod1, Mamdc4, Mamld1, Map4k3, Mapk8ip3, Mbtps2, Med1, Mertk, Mki67, Mroh7, Msh4, Msl2, Muc4, Mx1, Mylip, Mylk2, Myt1,
Ndrg4, Necab3, Nectin3, Nemp1, Nemp2, Nfe2l2, Nipal1, Nr6a1, Nrbp2, Ntrk3, Ogt, Olfml3, Osbpl3, Otud4, Parvb, Pax6, Pcgf6, Per3, Phactr4, Phf20l1, Picalm, Pim2, Pla2g2d, Plcg1, Plcxd3,
Plp2, Pnisr, Poln, Ppp1r16b, Prkab2, Proser1, Prpf39, Ptprd, Rab24, Ranbp6, Rbm28, Rflnb, Rfx6, Rgs11, Rimkla, Rnd3, Rpl10-ps6, Rsbn1l, Rtp3, Sack1b, Scarf1, Scyl3, Sec31b, Serpina1a, Serpina1d,
Sesn3, Sh2b3, Sh2d7, Slc22a13b, Slc22a15, Slc23a4, Slc25a27, Slc26a2, Slc40a1, Slc43a2, Slc7a2, Slit1, Smarca2, Sorl1, Spaca6, Sptbn5, Srek1, Srrm2, Ssc5d, Ssh2, Sstr3, St3gal1, Stab1, Stx3, Synpo,
Syt2, Taf2, Tagap1, Tbc1d30, Tet2, Tgfbr3l, Tnfrsf22, Tnr, Trim7, Unc13d, Unc5c, Usp31, Usp33, Vav3, Wasf1, Wdr97, Wsb1, Yod1, Zbtb18, Zbtb35, Zeb2, Zfp185, Zfp950, Zim1, Zyx

Down-regulated or lower (250):
1110065P20Rik, 1700030J22Rik, 2810047C21Rik1, 3110040N11Rik, Acox1, Adprh, Ahi1, Ak6, Aldh2, Anapc4, Ankra2, Ankrd9, Anxa7, Arl2bp, Atcay, B3galt2, B4galt6, Bbs1, BC051628, Bex1, Brap, C2cd2l, Cabcoco1, Castor2, Cbarp,
Ccdc157, Ccdc25, Cdc42se2, Cdkn2a, Cdv3, Celf6, Cep19, Cep20, Cfap298, Cfap69, Chchd6, Clcn4, Cldn7, Cnpy2, Cox6a2, Cplane2, Cpox, Cr1l, Creld1, Crem, Crk, Ctbs, Ctdsp1, Cyb561, Cyb5a,
D8Ertd738e, Dctn5, Dcun1d2, Dmtn, Dnajc3, Dnal1, Dtd2, Dusp6, Ebpl, Edf1, Eif2s3x, Enkur, Etv1, Etv4, Etv5, Exosc4, Ext2, Fam131a, Fam53a, Fth1, Gar1, Gas2l1, Gcnt2, Gm10762, Gm13736,
GM20425, GM21967, Gm5617, Gm7666, Gm7887, Gmppb, Golt1b, Got2, Gpc1, Gpr85, Gramd1c, Gtpbp6, Gsr, H1f0, H2-T27, H2bc4, H3c13, Hvcn1, Ifngr2, Ift22, Ift27, Ift57, Igf1r, Iqcc, Irf2bpl,
Itga2, Itm2c, Klc3, Klhl21, Klhl23, Krtcap2, Lin28a, Lin7c, Lmo1, Lpcat1, Lrrc10b, Lrrc73, Maff, Maged2, Man2a1, Manf, Mcfd2, Mex3d, Minpp1, Mrpl17, Mrpl42, Mrps12, Msx1, Mtss1, Mzt2,
Ncoa4-ps, Ndufs1, Neurl1a, Nicol1, Npcd, Nphp1, Nr4a2, Nsun2, Nudt3, Ola1, Osbp, Oxtr, Pak6, Pdcd5, Pgm3, Phf5a, Pip4k2b, Polr3d, Pomc, Ppdpf, Prdx5, Prkar1a, Prorp, Psmg3, Ptrh2,
Pxylp1, Pygb, Rab3a, Rabac1, Rad54l2, Rasgrf2, Rbm18, Rbm38, Rdh12, Rgs14, Rhpn2, Rilpl2, Cck, Rnf2, Rnf7, RP23-325D10.3, Rpl27-ps3, Rpl7l1, Rps6, Rundc1, Rusc1, Rwdd4a, Ryk, Sdf2l1, Sdk2,
Sec16b, Sec61b, Selenos, Senp2, Sertad2, Sf3b5, Sh3bp4, Shank3, Shc4, Siva1, Skap1, Slain2, Slc16a10, Slc35b4, Slc9d1, Slx9, Smim11, Smim15, Snrpf, Sntg2, Sox8, Sp110, Spint2, Spred2, Srl,
Srp14, Srp9, Ss18l2, Ssu72, Ssx2ip, Stk40, Stn1, Stx7, Susd4, Syngr3, Syt5, Taf9, Tceal3, Tex2, Tlr3, Tmco6, Tmed2b, Tmem106c, Tmem121, Tmem143, Tmem179, Tmem203, Tmem267, Tmem65, Tmem8b,
Tmem9b, Tnfrsf21, Tnfsf12, Tomm40, Tor1b, Trmt112, Trmt112-ps2, Tspo, Ttbk1, Ttc9b, Tusc3, Tvp23b, Ugcg, Unc119b, Uqcrq, Urgcp, Vwa5a, Wipi1, Ybx1, Ydjc, Yeats4, Zfp280b, Zfp334, Zfp781b, Znhit2
